CPC006 PC3 6H-gant 58-10.0
Homo sapiens, Enrichr library LINCS L1000 Chem Pert

Set type: genes differentially expressed after treatment with a drug or compound
Resource: https://clue.io/

Up-regulated or higher (32):
- ACD (ACD shelterin complex subunit and telomerase recruitment factor)
- ADRA1A (adrenoceptor alpha 1A)
- APAF1 (apoptotic peptidase activating factor 1)
- ATP6V0A1 (ATPase H+ transporting V0 subunit a1)
- BCKDHB (branched chain keto acid dehydrogenase E1 subunit beta)
- CDC14A (cell division cycle 14A)
- COMMD8 (COMM domain containing 8)
- COPS8 (COP9 signalosome subunit 8)
- DYNLT3 (dynein light chain Tctex-type 3)
- FAM234B (family with sequence similarity 234 member B)
- GMFB (glia maturation factor beta)
- HUNK (hormonally up-regulated Neu-associated kinase)
- HUS1 (HUS1 checkpoint clamp component)
- IFNGR1 (interferon gamma receptor 1)
- IGHM (immunoglobulin heavy constant mu)
- IL16 (interleukin 16)
- ITPR1 (inositol 1,4,5-trisphosphate receptor type 1)
- KCNQ1DN (KCNQ1 downstream neighbor)
- MPP3 (MAGUK p55 scaffold protein 3)
- NFKBIB (NFKB inhibitor beta)
- PRAMEF11 (PRAME family member 11)
- PTGDR (prostaglandin D2 receptor)
- RBKS (ribokinase)
- SFRP1 (secreted frizzled related protein 1)
- SIGLEC8 (sialic acid binding Ig like lectin 8)
- SMYD3 (SET and MYND domain containing 3)
- SPICE1 (spindle and centriole associated protein 1)
- TAPBPL (TAP binding protein like)
- TM4SF1 (transmembrane 4 L six family member 1)
- ZWINT (ZW10 interacting kinetochore protein)
- ZXDB (zinc finger X-linked duplicated B)
- ZXDC (ZXD family zinc finger C)

Down-regulated or lower (22):
- ADCY2 (adenylate cyclase 2)
- ADGRB3 (adhesion G protein-coupled receptor B3)
- AKR1C1 (aldo-keto reductase family 1 member C1)
- BLK (BLK proto-oncogene, Src family tyrosine kinase)
- C3 (complement C3)
- CASP6 (caspase 6)
- CD55 (CD55 molecule (Cromer blood group))
- CLDN7 (claudin 7)
- DDR1 (discoidin domain receptor tyrosine kinase 1)
- GCAT (glycine C-acetyltransferase)
- GOLGB1 (golgin B1)
- HADHB (hydroxyacyl-CoA dehydrogenase trifunctional multienzyme complex subunit beta)
- LRRC15 (leucine rich repeat containing 15)
- NOP14-AS1 (NOP14 antisense RNA 1)
- PHKB (phosphorylase kinase regulatory subunit beta)
- PPAT (phosphoribosyl pyrophosphate amidotransferase)
- SEC22B (SEC22 homolog B, vesicle trafficking protein)
- ZNF93 (zinc finger protein 93)
- ZNHIT1 (zinc finger HIT-type containing 1)
- ZPBP (zona pellucida binding protein)
- ZRSR2 (zinc finger CCCH-type, RNA binding motif and serine/arginine rich 2)
- ZZEF1 (zinc finger ZZ-type and EF-hand domain containing 1)
